dexamethasone homo sapiens gpl6480 gds3946 chdir
Homo sapiens, Enrichr library Drug Perturbations from GEO 2014

Study: GDS3946
Set type: genes differentially expressed after treatment with a drug or compound
Resource: http://www.ncbi.nlm.nih.gov/geo/

Up-regulated or higher (1404):
AA639753, AARD, ABCA6, ABCB10, ABCC11, ABCC4, ABCC5, ABCG4, ABHD12, ABHD15, ABLIM2, ABLIM3, ABTB2, ACAN, ACP4, ACSS1, ACTL6B, ACVR2B, ACVRL1, ADAMTS1, ADAMTS9, ADAMTSL4, ADARB1, ADD1, ADGRG2,
ADM, ADORA2B, ADRA1B, ADRA2C, AF116637, AF147723, AF318321, AF332145, AFAP1L1, AGFG2, AGL, AHDC1, AHNAK, AHR, AK001007, AK021570, AK021606, AK022044, AK022351, AK023756, AK024241, AK024680, AK024898, AK025430, AK025975,
AK026422, AK026675, AK055212, AK055386, AK057962, AK075186, AK090480, AK094413, AK094571, AK094603, AK123264, AK124352, AK130118, AK130896, AKAP13, AKAP19, AKAP7, AL049390, AL080072, AL080082, AL355687, AL390143, AL833005, AL833114, AL833452,
ALCAM, ALOX15B, ALOX5AP, ALPL, AMER1, AMMECR1, AMOTL1, AMPH, ANGPTL5, ANKRD1, ANKRD34A, ANKRD34B, ANKRD36B, ANKRD53, ANKRD6, ANKS1A, ANXA6, AOX1, AP1S1, APCDD1, APOL2, APOL4, APPL2, AR, ARC,
ARHGAP15, ARHGAP18, ARHGAP24, ARHGAP26, ARHGAP29, ARHGAP39, ARHGEF10, ARHGEF26, ARHGEF28, ARL4A, ARL4D, ARMC2, ARMC8, ARRB1, ARRDC1, ARRDC2, ASAP1-IT1, ASB13, ASPM, ATL1, ATOH8, ATP1A1, ATP1A3, ATP1A4, ATXN7,
AW118118, AW972815, AXIN2, AY358103, A_23_P11119, A_23_P113101, A_23_P117480, A_23_P152570, A_23_P206718, A_23_P213527, A_23_P28743, A_23_P317413, A_23_P329321, A_23_P377350, A_23_P57643, A_23_P72912, A_23_P8812, A_23_P89680, A_24_P101879, A_24_P110201, A_24_P12660, A_24_P126741, A_24_P127051, A_24_P158193, A_24_P178167,
A_24_P212997, A_24_P227121, A_24_P234554, A_24_P238046, A_24_P246626, A_24_P267686, A_24_P269624, A_24_P273004, A_24_P281264, A_24_P290079, A_24_P32215, A_24_P340776, A_24_P364072, A_24_P366777, A_24_P389714, A_24_P418028, A_24_P457021, A_24_P464273, A_24_P478362, A_24_P479065, A_24_P484322, A_24_P521002, A_24_P548881, A_24_P560909, A_24_P565496,
A_24_P565503, A_24_P578437, A_24_P592570, A_24_P599237, A_24_P602052, A_24_P602168, A_24_P640045, A_24_P662813, A_24_P678620, A_24_P68068, A_24_P689842, A_24_P709536, A_24_P716405, A_24_P741378, A_24_P75680, A_24_P76288, A_24_P773539, A_24_P84608, A_24_P877350, A_24_P896032, A_24_P901135, A_24_P913292, A_24_P913593, A_24_P914639, A_24_P917530,
A_24_P918335, A_24_P919224, A_24_P919595, A_24_P919717, A_24_P921738, A_24_P925191, A_24_P931272, A_24_P931669, A_24_P931905, A_24_P935082, A_24_P935437, A_24_P936252, A_24_P937445, A_24_P938263, A_24_P944582, A_32_P101286, A_32_P10231, A_32_P103558, A_32_P108033, A_32_P113472, A_32_P113736, A_32_P114020, A_32_P114268, A_32_P116219, A_32_P120851,
A_32_P121326, A_32_P12142, A_32_P121674, A_32_P122951, A_32_P123527, A_32_P124833, A_32_P124887, A_32_P125568, A_32_P125736, A_32_P127492, A_32_P128006, A_32_P130536, A_32_P131342, A_32_P134556, A_32_P136063, A_32_P142625, A_32_P143637, A_32_P145010, A_32_P148199, A_32_P154872, A_32_P156628, A_32_P157702, A_32_P159289, A_32_P159939, A_32_P16018,
A_32_P161762, A_32_P162520, A_32_P164203, A_32_P165753, A_32_P165993, A_32_P166422, A_32_P167631, A_32_P171488, A_32_P172545, A_32_P174905, A_32_P175957, A_32_P178017, A_32_P178365, A_32_P179746, A_32_P1841, A_32_P185530, A_32_P192389, A_32_P198295, A_32_P20040, A_32_P200429, A_32_P2050, A_32_P205350, A_32_P20613, A_32_P207789, A_32_P208533,
A_32_P214011, A_32_P214860, A_32_P215170, A_32_P216507, A_32_P217261, A_32_P219126, A_32_P224926, A_32_P225905, A_32_P226801, A_32_P227921, A_32_P23209, A_32_P232327, A_32_P233256, A_32_P24068, A_32_P26721, A_32_P27209, A_32_P28828, A_32_P29140, A_32_P30014, A_32_P327750, A_32_P331700, A_32_P34064, A_32_P34220, A_32_P35847, A_32_P36385,
A_32_P41136, A_32_P41153, A_32_P41267, A_32_P42253, A_32_P46456, A_32_P48149, A_32_P48615, A_32_P5086, A_32_P52488, A_32_P52829, A_32_P54128, A_32_P55987, A_32_P56154, A_32_P57775, A_32_P62371, A_32_P62773, A_32_P63426, A_32_P68142, A_32_P7176, A_32_P72652, A_32_P77252, A_32_P77328, A_32_P78613, A_32_P78733, A_32_P797019,
A_32_P83221, A_32_P84119, A_32_P85230, A_32_P85433, A_32_P85684, A_32_P88905, A_32_P90468, A_32_P9127, A_32_P91507, A_32_P9253, A_32_P97798, A_32_P98162, A_32_P98356, A_32_P98940, B3GALT2, B3GALT4, B3GNT2, B3GNT5, B3GNT8, BAG3, BAGE, BATF, BATF3, BAX, BBS10,
BBS12, BC004387, BC009036, BC010544, BC030211, BC030770, BC041996, BC042017, BC047055, BC053590, BC062758, BC062780, BC063881, BC064139, BCL2L1, BCL7A, BE735175, BEST1, BG181200, BG182941, BG428517, BG536553, BLM, BM925287, BM999256,
BMP4, BNC2, BORCS6, BQ186377, BQ364306, BQ706262, BRMS1L, BTG2, BX101252, BX103476, BX113895, BX352604, BX537788, BY796363, C11orf52, C14orf93, C1orf115, C1orf35, C1QL1, C1QTNF1, C3AR1, C6orf132, CABIN1, CACHD1, CACNB2,
CALD1, CAMK2G, CAMK2N1, CAMKK1, CAMSAP1, CAPN3, CARHSP1, CARMIL1, CASP6, CAV1, CAVIN2, CBFA2T3, CBLC, CBX8, CCDC107, CCDC112, CCDC126, CCDC141, CCDC40, CCDC51, CCK, CCL25, CCN4, CCND3, CCNG2,
CCNO, CD109, CD163, CD300452, CD302, CD518596, CDADC1, CDC14B, CDC14C, CDC20, CDC37L1, CDC42EP3, CDC42EP4, CDC42SE2, CDC50B, CDCA7, CDH15, CDH16, CDKL1, CDKN1C, CDO1, CDR2L, CEBPD, CEBPE, CELF2,
CELSR3, CENPE, CENPF, CEP120, CEP68, CEP95, CERS6, CFAP184, CFAP251, CHAMP1, CHCHD7, CHD2, CHD9, CHML, CHST7, CIART, CILK1, CILP, CITED2, CITED4, CKLF-CMTM1, CLDN7, CLEC12A, CLIC3, CLIC4,
CMIP, CMKLR1, CNGA3, CNKSR3, CNNM1, CNTN2, CNTNAP5, COA7, COL4A6, COMTD1, CORO6, CPLX1, CPM, CPPED1, CPS1-IT1, CRACDL, CREBRF, CRISPLD2, CRMP1, CROCCP3, CRYAA, CRYAB, CTBP2, CTDSPL, CU680317,
CXCL3, CYP19A1, CYP4F2, CYRIA, DB362335, DCDC2, DCT, DCUN1D3, DDIT4, DENND2B, DENND6A, DEPP1, DES, DHX35, DHX58, DIO3OS, DIRAS3, DIXDC1, DLK2, DLL1, DLX1, DLX5, DNER, DPF1, DQ786194,
DUSP1, DUSP2, DUSP23, DYNC2I1, EDN2, EEF2K, EEPD1, EFNA5, EGLN3, EID3, ELF1, ELK4, ELL2, ENAH, ENTPD6, ERC2, ERN2, ERRFI1, ERV3-2, ERVV-2, ESPNL, ESYT2, ETNK2, ETV4, EVA1C,
EXOC3L1, EXOG, EZR, F2R, F2RL2, F3, FABP5, FADS1, FAIM, FAM107A, FAM110B, FAM117A, FAM117B, FAM131A, FAM161A, FAM180A, FAM199X, FAM217B, FAM43B, FAM53B, FAM76B, FAT4, FBN2, FBXL13, FBXL19,
FBXO10, FBXO31, FBXO32, FBXO34, FBXO42, FBXW7, FEM1C, FENDRR, FGD4, FGF12, FHDC1, FHIP2A, FKBPL, FLRT3, FLVCR2, FMNL2, FMNL3, FMO2, FNBP1L, FNDC3A, FNDC3B, FOS, FOXD2, FOXN2, FOXN3,
FOXO1, FOXO3, FOXQ1, FRAT2, FUT4, FV201938, FZD1, FZD3, FZD4, FZD5, GAB1, GAB3, GABBR2, GADD45B, GALM, GAMT, GAPT, GAREM1, GARIN5B, GAS1, GAS2L1, GASK1A, GASK1B, GCK, GCLC,
GCNT1, GDF6, GDNF, GFOD1, GFPT2, GGT5, GJB3, GLCCI1, GLDN, GLRX, GLUL, GLYAT, GLYATL1, GMPR, GNB4, GPBAR1, GPC4, GPM6B, GPR161, GPR37, GPR63, GPR78, GPRC5B, GPSM2, GPX3,
GRAMD1C, GRAMD2A, GRAMD2B, GRIK1-AS2, GSC, GUSBP1, H1-5, H19, H3C4, HAND2, HAUS2, HEXIM1, HEXIM2, HEY1, HEYL, HID1, HIP1, HIP1R, HIPK3, HLA-DPA1, HLA-DPB1, HLA-DRB3, HMGB2, HNF4G, HOMEZ,
HOOK2, HOXC10, HOXC9, HOXD8, HP1BP3, HPCA, HPCAL1, HS2ST1, HS3ST1, HS6ST1, HSD11B1, HSD11B2, HSD17B13, HSPB1, HSPB2, HSPB3, ID1, IER5, IFI44L, IFITM10, IFNGR1, IGFBP2, IKZF2, IL16, IL21R,
IL22RA1, IL4R, IL6ST, IMPA2, INAVA, ING2, ING5, INKA1, INMT, INPP5F, INSYN2A, IP6K2, IP6K3, IQCF3, IQGAP2, IQGAP3, IRAK1, IRAK3, IRS2, IRX6, ISCA1, ITGA10, ITGA5, ITGAV, ITIH3,
ITK, ITPKA, ITPKB, ITPKC, JADE1, JADE2, JAK2, JPH2, KANK1, KANSL1L, KAT6B, KBTBD6, KCNA5, KCNB1, KCNE4, KCNJ12, KCNJ6, KCNJ8, KCNK6, KCNMB1, KCNMB3, KCNQ1OT1, KCTD12, KCTD2, KCTD3,
KDF1, KDR, KDSR, KIAA0319L, KIAA0408, KIAA0485, KIAA1755, KIF13B, KIF26B, KIFBP, KIT, KLF4, KLF6, KLF9, KLHL23, KLHL25, KLHL8, KNL1, KNSTRN, KRT74, LAMA3, LAMA5, LEF1, LEP, LGR4,
LHFPL2, LHX4, LHX6, LIMD2, LINC00312, LINC00472, LINC00475, LINC00545, LINC00597, LINC00615, LINC00880, LINC00886, LINC00968, LINC01554, LNX2, LOC100126784, LOC100127951, LOC100129113, LOC100129397, LOC100130370, LOC100130433, LOC100289058, LOC100505592, LOC100506725, LOC100507117,
LOC100507131, LOC100507639, LOC100507642, LOC100509541, LOC100509780, LOC100631377, LOC145694, LOC153546, LOC220729, LOC283658, LOC285812, LOC286382, LOC340508, LOC349160, LOC375295, LOC399491, LOC399851, LOC645427, LOC728743, LOC729680, LONRF1, LRATD1, LRCH1, LRG1, LRIG3,
LRP4, LRP5L, LRRC1, LRRC14, LRRC27, LRRC3, LRRC43, LRRC73, LRRN3, LSS, LURAP1, LY6K, LYPD1, LYRM7, MAMSTR, MAOA, MAP3K6, MAP4K4, MAP6D1, MAP7D3, MAPK7, MAPT-AS1, MARCHF10, MATCAP1, MBNL1,
MBOAT1, MCL1, MCM3AP-AS1, MECP2, MED13L, MED9, MEDAG, MEOX2, MERTK, MESP1, MFSD2A, MFSD6, MGAT4A, MGC24103, MGP, MGST1, MIA2, MID1, MID2, MIDEAS, MINDY4, MIR1245A, MIR1915HG, MIR9-3HG, MITF,
MKNK2, MLKL, MLLT10, MLLT3, MLXIP, MMD, MMP15, MMP19, MN1, MND1, MOB3B, MOCS1, MOSMO, MPP3, MREG, MRNIP, MRTFA, MRTFB, MSANTD2, MSLN, MT1A, MT1B, MT1E, MT1G, MT1H,
MT1JP, MT1L, MT1M, MT1X, MTERF2, MTHFD1L, MTHFR, MTMR10, MTMR4, MTSS1, MUL1, MYCN, MYH13, MYO16, MYO9A, MYOT, NAB2, NACAD, NAGS, NANOG, NAP1L1, NAPEPLD, NAV2, NCDN, NCKAP5L,
NCKIPSD, NDC80, NDE1, NEDD4, NET1, NEURL1B, NEXMIF, NEXN, NFATC3, NFIA, NFKBIA, NFXL1, NIN, NKD2, NKPD1, NOL3, NPIPB5, NPIPB9, NR1D2, NR2F2, NR4A2, NRP2, NRTN, NSG1, NT5DC3,
NTF3, NUDCD1, NUDT4, NXPE3, NXPH3, NYNRIN, ODAM, OFD1, OGFRL1, OLAH, OLFML2B, OR10J5, OR7E14P, OR7E156P, OR7E24, OR7E47P, ORC1, OSBPL5, OSBPL6, OSBPL9, OSR1, OTUD1, OTULINL, OXCT1, OXCT2,
OXSR1, P4HA3, PACSIN2, PAG1, PANK1, PANX1, PAPLN, PAQR4, PAQR8, PARD6B, PASD1, PATZ1, PCDH18, PCDH7, PCDHA9, PCDHB1, PCDHB9, PCNX1, PCSK5, PCSK6, PCTP, PDCD2, PDE2A, PDE4D, PDHA1,
PDHA2, PDIK1L, PDK4, PDLIM1, PDXDC2P, PDXK, PDZD2, PDZK1, PEAK1, PEG3-AS1, PEMT, PER1, PEX11B, PGAP4, PGM2L1, PHC2, PHETA1, PHF20, PHKA1, PHLPP2, PHOSPHO2, PIAS3, PIK3C2B, PIK3R1, PIK3R3,
PIM2, PITX3, PIWIL4, PKDCC, PKLR, PLAG1, PLAGL2, PLB1, PLCL1, PLEKHA1, PLEKHA2, PLEKHA7, PLEKHA8, PLEKHF2, PLEKHG1, PLEKHG2, PLEKHO2, PLIN2, PLXNA2, PMAIP1, PNMT, PNRC1, POFUT3, POLR3C, POM121L10P,
POM121L1P, POM121L4P, POM121L8P, POMGNT2, POPDC2, POU2F1, PPM1B, PPM1L, PPME1, PPP1CB, PPP1R14A, PPP1R3D, PPP2R2C, PPP2R5C, PPTC7, PRELID2, PRICKLE2, PRKX, PRO2949, PROSER2, PRR12, PRR15, PRR35, PRR5, PRR5L,
PRRG4, PRTG, PRUNE2, PRXL2B, PRXL2C, PSD4, PSRC1, PTCH1, PTGDR2, PTGER2, PTGR3, PTH1R, PTPDC1, PTPN1, PTPN3, PTPRG, PTPRJ, PTX3, PVR, PXK, PYCARD, PYGB, PYGO1, RAB11FIP1, RAB11FIP3,
RAB42, RAB8B, RAB9A, RAF1, RAI2, RAMP1, RAPGEF5, RARB, RASAL2, RASD1, RASD2, RASGRP1, RASGRP2, RASGRP4, RASL11A, RASL11B, RASSF2, RASSF4, RASSF7, RBBP9, RCOR1, REPS2, REV3L, RFFL, RGCC,
RGMA, RGS19, RGS2, RHEBL1, RHOBTB1, RHOBTB2, RHOU, RIC1, RIIAD1, RIMBP3, RIMKLB, RIMOC1, RIMS4, RMDN2, RMND5A, RNF115, RNF125, RNF144B, RNF148, RNF150, RNF183, RNF19A, ROCK1, ROCK2, ROPN1L,
ROR2, RORA, RPL23AP32, RPP25, RRAD, RSPO1, RTL3, RTL9, RTN4RL1, RUBCNL, RUNDC1, S1PR1, S1PR3, S73508, SAA3P, SAC3D1, SACK1D, SALL2, SAMHD1, SAP30, SAT1, SBF2, SCN7A, SCN8A, SCRN1,
SCRN3, SEC14L1, SEC14L2, SELENOP, SELENOS, SEMA4D, SESN1, SFR1, SFXN5, SGMS1, SH2D1B, SH3PXD2B, SH3RF3, SH3RF3-AS1, SH3TC1, SHC4, SHOX2, SHROOM3, SIK2, SIRAL2, SKP2, SLA, SLAMF8, SLBP, SLC13A4,
SLC16A12, SLC19A2, SLC25A18, SLC26A1, SLC26A6, SLC2A4, SLC35A3, SLC35D2, SLC38A2, SLC39A14, SLC45A1, SLC46A3, SLC4A8, SLC4A9, SLC7A8, SLC8A3, SLC9A1, SLCO4A1, SLF1, SLITRK6, SMARCD2, SMIM10L2A, SMIM3, SMYD4, SNAI2,
SNN, SOCS1, SORBS1, SORBS2, SORT1, SOS2, SP110, SPARCL1, SPATA16, SPATA7, SPATA9, SPATC1L, SPATS2, SPOP, SPRN, SPRY1, SPSB2, SRPX, SRSF12, SSB, SSTR2, ST3GAL1, ST3GAL4, ST3GAL6, ST8SIA2,
STAC2, STARD9, STAT3, STBD1, STC2, STK31, STOM, STXBP3, STXBP6, SYDE2, SYNM, SYNPO2, TAAR9, TACC1, TACC3, TAF5L, TAMALIN, TANC1, TANC2, TASL, TBC1D1, TBC1D16, TBKBP1, TBXAS1, TEF,
TENT5B, TET1, TET2, TEX2, TG, TGFBR2, TGFBR3, TGM2, THAP8, THRB, TIAM2, TIGD2, TIPARP, TIPE1, TIPE3, TJP2, TLE1, TMEM102, TMEM120A, TMEM120B, TMEM121, TMEM131L, TMEM150A, TMEM164, TMEM198B,
TMEM204, TMEM43, TMEM61, TMEM64, TMEM87A, TMT1A, TMX4, TNFAIP8, TNK2, TNNT2, TNS2, TOB1-AS1, TOP1, TOP1P2, TOX2, TP53BP2, TP53INP1, TRABD2B, TRAF3IP2, TRIM35, TRIM46, TRIM63, TRIP10, TRMT9B, TRNP1,
TSBP1, TSC22D3, TSC22D4, TTBK2, TTC21A, TTC39B, TTTY23, TUT4, TUT7, TWIST1, TXLNG, TXNIP, TYRO3, U92981, UBALD2, UBL4A, UBXN10, UCP3, UGP2, ULK2, UPK3A, USP53, USPL1, VAMP1, VCL,
VEZF1, VMP1, VPS37D, WASF3, WBP4, WDR44, WDR81, WDR91, X03757, XIRP1, XK, XKR6, XPO1, XYLT2, YIF1B, YPEL2, ZBTB10, ZBTB16, ZBTB20, ZBTB8A, ZC2HC1C, ZC3H12C, ZCCHC17, ZDHHC8BP, ZDHHC9,
ZFAND5, ZFHX3, ZFHX4, ZFP36, ZFP36L2, ZFP69, ZHX1, ZMIZ2, ZNF106, ZNF189, ZNF214, ZNF22, ZNF233, ZNF235, ZNF251, ZNF331, ZNF337, ZNF395, ZNF438, ZNF439, ZNF44, ZNF564, ZNF57, ZNF608, ZNF622,
ZNF652, ZNF823, ZNRF3, ZRANB1
